Organism: Homo sapiens
Source: Enrichr library HDSigDB Human 2021
Set type: gene signatures collected for Huntington's disease research
Resource: https://www.hdinhd.org/

Genes (729):
MLH1, USP30, NCBP1, RPTOR, TARS1, NTRK2, IFTAP, VWA5A, LRRC46, EDNRB, ARHGAP18, MPV17, TXNDC5, SPG21, CCDC9, KCTD16, PIF1, NSD3, MGA, NLGN4Y, H3C14, PPARGC1A, COQ2, SMARCD1, RPS18,
SCN2A, FERMT1, KDM4A, CREM, CBX5, PTPRN2, HSP90AB3P, PRICKLE2, PPP1R9A, DCC, RPL35A, FAM221A, ST6GAL1, NOSIP, TRIP4, TBC1D19, TRIP10, SGCE, ECD, SMG7, CSNK2A3, NRXN1, DAXX, ARL4A, ETV1,
LYPLA2, PTPRF, RND3, CREB5, GTF2E1, YIPF5, KCTD9, ZIC4, ISCU, ILF2, ZMAT2, VPS25, DUSP19, HIF3A, BCL11B, FDXR, DLL1, PELI3, MAP3K1, PDE4D, PKM, GRIN2B, RBMS2, BRD2, TCF7L2,
RBMS3, RUNX2, NME1-NME2, MRPL10, TNFRSF19, CBLC, YY1AP1, SOX5, DLG4, PEDS1, SGIP1, MED7, SLC9A9, VEZF1, PRPS2, WIPF1, ATXN7L1, ABCD2, METTL9, VPS52, MPZL2, DNAJC6, H3C15, SARNP, HERC4,
RPL11, INO80B, DOCK5, RASGRP2, KLHDC10, WDR75, SDHAF4, DHDH, NOL12, TTC21B, LY6G5C, WDR12, CLU, WDR6, ZNF726, SDR39U1, EMC2, ZBTB37, TUT1, PCDHGB1, HMBOX1, MRPL13, CLK1, NOL4L, PPME1,
VIRMA, RPS19, ARID3B, PDK2, COX7A2P2, GNAI3, PTCD3, MOB3B, CWC22, GSK3B, CDSN, SAP30BP, CMC2, NRF1, ATN1, CASP8, CCDC110, BPNT1, MRPL9, GRIK4, NUDCD1, THADA, DRC9, RNF5, H2AC8,
CDKN1B, ZNF90, DHX8, CYB5B, PPP1R16B, GPANK1, PCDHA8, FRMD4A, NCF2, CISD1, RUBCN, PSMA1, COQ6, RTN4, PPHLN1, WDR89, ZBTB22, NCOA4, SLC44A4, PICALM, CCDC181, ZNF117, DCUN1D4, DPH5, TMED2,
TMEM126B, NEK1, CPEB3, COX7A2, DUSP14, UBL3, CLTC, GAS5, IFIT3, CASP9, SORL1, ATG4C, PNO1, COL1A2, AK7, PRDM9, ABHD2, MYBL1, DDX12P, PPM1B, SGK3, ICE2, ATRX, SCAMP3, DNAI7,
METTL6, POU1F1, ATP6V1G2, MBNL1, SIN3A, CFAP65, POLR1G, DACH1, PEG10, RBBP4, MVB12B, ZNF839, ARSG, DPP10, RANBP2, XPO1, GNL1, ZNF595, TP53BP1, ROBO1, GXYLT2, DGKI, PCDHA2, FARP1, XRCC5,
CCDC152, OSGEP, ATM, DKKL1, GTPBP1, KATNAL2, RIBC2, UBA1, CPED1, IFI27L1, SMC4, UBL7, SLC3A2, AGPAT1, MRPL22, ZIC5, TBL1X, IFT46, BCO2, GET3, CDH8, PCDHA11, NPY1R, CPA6, CYP1A1,
ITFG2, RACGAP1, IFI27, POLR3A, ING4, WDFY3, SMDT1, ZNF284, CKS1B, TEAD2, KIAA0753, HSPA1A, ONECUT1, B4GALNT2, RPL27, SART3, MAP1B, KMT2E, MRPL46, EYA4, PRRG2, RBM4B, ARHGAP5, TOMM70, FLYWCH1,
INTS9, WBP1L, BLOC1S2, MAP3K20, COQ5, ORC1, CARMIL1, SLC35B3, NFKBIL1, MTCL3, UBP1, AREL1, LAMA4, NPY, GSTO2, ZNF235, TSC22D1, APEH, MPPED1, USP22, HSP90AB1, RABGGTB, TEX14, ADAMTS6, SNHG5,
DCAF11, RNU11, DHX29, PRR14L, MED18, PCDHA9, VPS50, KLHL18, LRWD1, TBCE, MARK2, ASB7, PRRC2A, KLF7, GPR108, NME1, APMAP, HPS5, TMEM263, CTXN2, HNRNPD, TMEM132B, SOX12, CAMK2D, PCDHA5,
METTL2B, DOCK4, NUP43, ILF3, PSMA3, STARD13, MGMT, EMSY, PLPBP, SNAP23, PRICKLE1, NCAPD2, PRDM7, DDX11L8, ZNHIT6, ARHGEF12, H2AC4, VWC2L, OAZ3, ORC4, BBS12, RYR2, EP300, NRAS, KLF10,
NDUFA2, EGLN1, DDHD1, MIR423, RIOK2, AFDN, SEMA3A, RAD54B, RGS6, GAS2, DEPDC5, GNAO1, COXFA4, DSE, MRPS31, ZNF716, HIGD1A, PCDHA3, FCF1, NPAT, KDM8, PEDS1-UBE2V1, PPP2R5C, RAG2, SRP9,
MYO1D, MIR124-1, STON2, SRSF3, GRB2, DNAH6, NEMP1, NSRP1, DAZAP2, NOVA1, ZNF780B, CKAP5, BRI3BP, POU3F2, CIP2A, HYDIN, MASTL, GLRX, ATF7IP, DCTN4, PRKG1, MFAP1, STXBP4, PRPF38A, IFIT2,
NLGN4X, CDCA2, PPP1R10, TBL1Y, DNAJB9, HIF1AN, FUT9, PHACTR1, ZNF221, MLLT10, SUN1, TMEM196, ADAMTS16, SMARCC2, CDKAL1, SLF1, TSLIG1, CCDC174, PCDHA10, SLITRK3, FNDC3A, PCDHA7, GABRG1, HMMR, APC,
TXNRD1, BRAT1, MRPL51, ENPP2, H3C13, PAN2, DDX46, FGF14, ZNF585A, IFT80, BIRC3, DDX11, PTDSS1, DNTT, NOP53, IK, RAD21, KPNA6, YBX2, MRPS18B, HIKESHI, SPATA17, GON4L, C2CD3, CTH,
ALG14, CRISP1, CSNK2A1, POLR3B, ZNF732, LRRTM3, H2AC20, CEP44, RABL3, CNOT11, DYNC1I2, TACO1, RAD51AP1, MAT2B, ETFRF1, PGGT1B, ZCRB1, CARF, LRRC31, ALKBH7, CWF19L2, PCDHA1, TSTD2, ALKBH4, RAB27A,
UQCC2, DUOXA2, SAMD13, HARS1, ATG16L1, IFI27L2, NEU1, LRGUK, OSGEPL1, PEX19, CTNND1, ENY2, H2BC5, NUDCD2, AGER, UGGT2, MAP3K3, PNISR, PCDHGA1, POLR2B, NR2F2, METTL2A, ANKRD11, DDX24, RAB3GAP1,
CTNND2, S100A11, HNRNPUL1, ARMC9, IPMK, SPEN, N4BP2L2, DLG2, LIN28B, CHRM2, PPP2CB, INPP5B, PGR, PCDHGA2, EFCAB11, XK, SHC1, CRYZL1, SPIDR, PARP14, GPA33, GALNT7, NDUFS4, SSR2, KRT222,
RPL37, TDP1, GINS1, PEX2, GNL2, DAB1, ARHGAP11A, SRP72, KIAA0825, TRIM13, MAST4, DYNC2I1, NUP85, FRA10AC1, OTP, ZBTB10, POLR1A, POLR1H, COX11, TLL2, PHACTR4, MINDY1, RPUSD2, MAP3K13, GPATCH2,
REXO1, PSMC4, QTRT2, LNP1, PSMB6, KIF20B, HOXC5, CDH10, TMC4, SNRPB, APEX1, PCDHA6, EED, RCHY1, HSPA2, PDE3B, SF3B1, DIAPH3, SOX2-OT, NR2F1, CREBZF, HAPLN1, DHX9, NCALD, KIRREL3,
ORMDL2, IDH3A, COL8A1, EPHA3, CCDC191, DYNC2LI1, LRRIQ1, AAK1, CHM, VAV2, TSPYL6, CSMD3, ALOXE3, BUB1B, RPL34, FYTTD1, COL11A1, EFR3A, CERS6, ZBTB20, ZNF585B, LDHB, HNRNPU, GEMIN2, SPSB4,
ZNF708, DZIP3, PINX1, TTC27, MTFR2, MTREX, MSI2, RSPH4A, NOA1, FBXO8, GLB1L2, CHRM3, BAG6, SLC4A10, TSPYL1, FOXJ2, HNRNPA1L3, RSL24D1, NBAS, TTC28, ZBTB24, CADPS, PPP1R15B, MYOF, KAZALD1,
TAFA2, NUCB1, CHD9, POLR2K, ZNF148, DUOX2, ZNF718, CHRNA1, COMMD9, NME2P1, EAF1, AHCYL2, ANKRD28, ZFP91, P4HA1, ZNF780A, ZUP1, MAD1L1, HSPBP1, ANXA4, ABCA15P, CSNK2B, RAD54L, HNRNPA1L2, NR2C1,
HOXB5, C1D, LSM5, RSU1, COPZ1, ZNF281, BRIP1, CRYM, TBP, SLC1A3, ZIK1, MALAT1, HPN, ADGRV1, DNAJB4, ZEB2, NME2, HAS2, BDNF, HNRNPA1, SRGAP3, NUP98, PSMB1, PCYT1B, GTF2I,
ZCCHC3, MRPS10, CNTNAP4, GOSR1, KRR1, GLOD4, UQCRC2, HSPA1L, ARHGAP19, SUPT3H, SRPK2, BCHE, PAX3, MTRF1, CAMTA1, CFAP126, CENPN, SMUG1, FAM117A, EPM2AIP1, HOXC4, PCDHA13, RDH12, MRM3, PLXNA2,
ZNF728, MRPS11, MPZL3, PEF1, CSTF2T, ZNF189, PPP1R13L, NUP214, TINF2, CTNNA3, CWF19L1, EID3, PCDHGA3, SPTBN1, PCDHA4, TAX1BP1, ADGRL3, MTBP, SMC1B, HDAC9, CLN5, FAM149B1, SKAP2, KLF16, RGMB,
RECQL5, C8orf44-SGK3, ZNF490, FAM161B

Gene set: Changes In DNA Methylation In Limbic Lobe Region Of HD Vs Control GSE72778
Study: GSE72778
